IQSEC3
Homo sapiens, Harmonizome dataset LINCS L1000 CMAP CRISPR Knockout Consensus Signatures

IQ motif and Sec7 domain ArfGEF 3 (NCBI Entrez Gene Database, 440073)

Link: https://ncbi.nlm.nih.gov/gene/440073
Set type: gene perturbation
Association: gene-gene associations by differential expression of gene A following perturbation of gene B
Measurement: gene expression by L1000 assay

Increased expression (248):
KDM5D EIF1AY RPS4Y1 MAGEA3 DDX3Y JCHAIN GALNT14 CARMIL1 PTGS2 SSBP2 PLXNB2 S100A11 TFPI2 DUSP5 GPNMB USP9Y LAMA5 RRS1 S100A8 LY6E PRAME MAGEA12 HTRA1 RUNX3 TGFA
IGSF3 S100A9 GADD45A PLK2 NEFH NETO2 H2BC5 HLA-DQA1 TMEM158 PROM1 CTSD KAZN TNFAIP2 TGM2 PGGHG KIAA0930 SMYD3 IER5 CCL5 H2AC6 PKD2 OPN3 TAX1BP3 ATF3 TRIB2
CASP10 SLC6A8 PTK2B PLBD1 JAG1 SYNGR3 UPP1 MICALL2 GPRC5A PMP22 AMIGO2 CXCL5 AKR1B1 P3H2 PDZK1IP1 KAT2B IARS2 VEGFA BRCA1 FN1 TNFRSF17 COL6A2 VAMP1 AGRN RND3
NOTCH1 HSPA6 ITGA3 SIRPA RBM47 KRT13 AKR1B10 TPSAB1 TBC1D8 KRT18 LAMC1 CEACAM6 HPCAL1 AKR1C1 PIEZO1 ABCG2 SDC4 HCRT MOK UCHL1 G6PD CITED2 IRF7 FIS1 CCR2
INA BCAT2 LTBP2 CHST12 TTTY15 NPEPL1 PILRB CSAD NIBAN1 KYNU MINK1 DENND1B ASS1 ACADVL PHLDA2 SSX1 GCLC LIMCH1 IPO13 CD58 CSGALNACT1 CBS ATP6V1D SFRP1 VCAM1
ALDH3B1 RUBCN APOBEC3B RAP1GAP2 CLEC3B CSPP1 H2BC12 TRIP6 SMG7 SIK1 LCN2 PLD3 CD38 MAGEA1 FLRT3 SLC2A1 B4GALT5 FKBP9 NELL2 MYBL1 LSP1 CYP24A1 COCH GRAMD4 NOTCH3
FKBP11 ADAMTS1 DCT KRT7 RBCK1 PDE9A RIPK4 XK ZNF512B FOSB REXO2 PRR5 NR0B1 PRKY DUSP7 CEP15 TUFT1 COG7 SEC14L1 DENND4B TNFAIP6 PCOLCE2 ACP5 IFI44L FCGR3B
BAMBI FOXD1 ARNT2 LTBP4 FCGR2B ITGA7 CTSA XCL1 CYP4B1 TSPAN4 LIF KRT8 FBLN1 DEGS1 CAPRIN2 AKR1C2 ZNF692 IFNAR1 NXF3 GALNT2 SERPINB2 DPYSL2 BLVRB EHBP1L1 ULK1
ITGA4 ACTN4 CTNND1 HILPDA CADM1 MYLIP GAS6 NCDN PDE4A SLCO4C1 ZBTB7A PDGFC TNFRSF25 NXN GNG11 CD46 NPAS2 ADGRG6 PKM SPON2 CXCL8 HSPA1A KAT2A MICAL1 BIRC3
PPDPF EHD2 VCL IGFBP3 ENAH ASNS IGF2BP3 FXYD2 TGFB1 PLXNA1 KCNAB2 SLPI SLC25A37 PRKAR2B SEMA4C PPT2 SKIC2 ELF3 EML3 BASP1 GALC MYO1F AP2A2

Decreased expression (250):
SMC1A, SERPINA1, WASHC4, XIC, ARID4A, TXNIP, TFF1, CDCA4, SELENOP, TFF3, HNMT, GPC3, MARCKS, DLK1, CPVL, ZDHHC6, WDR7, EIF1AX, LYZ, PCP4, TGFBR2, COQ8A, ENPP1, CD52, AOX1,
ACAT2, ADH1B, PEG3, GCH1, F3, ALDH7A1, PLOD2, CANX, PRKACB, CDH3, ID3, RPRD1A, TMSB15A, EIF2S3, SERPINB5, SCG5, HMGB2, TMEM47, POLE2, NR1D2, HSD11B1, PUDP, POLR2D, KLF9, GRAMD2B,
GRB14, PLSCR4, ABAT, CXADR, CDO1, RCN2, TCTA, MPO, HP, LOX, ALCAM, PKIA, USP7, ANG, IFITM3, PDCD4, F13A1, TFPI, CA2, MSX1, GNAI1, EAPP, SLC2A10, AGT, PLPP3,
ZSCAN31, IFRD2, PTBP3, CALD1, MT1E, ESD, ZBTB38, PDK4, TBC1D8B, THBS1, CHI3L1, LTF, ACSL5, GINS2, TCN1, ASCL1, DIO1, ANO10, PDLIM3, DCPH1, RPA3, SC5D, PDP1, CRIP1, UGT2B15,
TSPAN5, NHS, CBFB, AK4, MT1H, HOXB6, ALDH6A1, PUF60, CEMIP, SPTSSA, PDZK1, SELL, GPR37, CNOT8, F2RL1, KLF2, CDC42, SLC35A5, MANF, PCSK1, TXNL1, RMI1, MARCKSL1, EGR3, FKBP5,
SERPIND1, TCEAL2, MT1F, LTB, ASPH, HSD17B6, RHOBTB3, GTPBP8, PSD3, LIPG, PDIA3, CD302, ALDH1A1, CD200, PIK3R1, DCXR, GLUL, CPE, EPB41L4B, AKAP12, ANO1, GMDS, RUFY3, SPIN1, EPAS1,
ABCA6, SERPINB9, HS2ST1, PIK3IP1, C4BPB, TTN, CMTM6, IL1R1, MAP7, ID2, ALB, ID4, APOA2, TLR4, ACAA2, FAM169A, WDFY3, GLIPR1, SGCB, GAPDH, APOA1, PALMD, ZNF189, ZBED8, LMAN1,
RBBP8, NFATC1, NFIB, RNASEH2A, NCAM1, TMED7, SNCAIP, PLA2G2A, PAH, SDC2, FMO5, SRPX2, POU4F1, SMAD5, ACYP2, COX7A1, ITGA6, ALDH2, IL6ST, FLRT2, ITGA2, RARRES1, COL8A1, IMPDH2, SYNE3,
ERLIN2, NR3C2, CALCRL, MAFB, PBX3, GRHPR, RUNX1, PID1, COX4I1, PEX11A, CH25H, BACH2, ENPP2, PLPBP, MYBPC1, PSMB3, GALNT1, PCYOX1, UGT2B28, ELANE, ITIH2, UGT2B4, MFAP2, ADD3, STEAP1,
PCCA, EXPH5, FKBP14, WFDC2, DIRAS3, RAB14, HSDL2, BSPRY, LRRC31, MED1, GADD45G, RNF138, SERPINA3, SERPINA5, MPC1, CCL14, MRPL13, KDM6A, GSTT1, RAD23B, RHOB, FTO, HSD17B4, MAP3K5, HACD3
